Organism: Homo sapiens
Source: Harmonizome dataset CMAP Signatures of Differentially Expressed Genes for Small Molecules
Set type: small molecule perturbation
Association: gene-small molecule associations by differential expression of gene following small molecule perturbation
Measurement: gene expression by microarray

Increased expression (99):
OSBPL7, ADGB, RAPGEFL1, ACSS3, HGD, EIF2S3, ANO2, FBXW10B, TAOK2, CTDSPL, COBLL1, ITIH2, CLDN18, SPON1, FH, JPH3, HNRNPM, DOCK3, SPINK2, SLC66A1, CGA, ADAMTS7, DOCK9, NPY, PVR,
GULP1, INHBB, TRIM16, KANSL1L, PRDM14, RUNX1, CD58, ZNF652, TGFB2, SLC11A1, UCP1, BLTP3B, ZNF710, ACHE, PRKG2, MFAP3L, KRT34, ACTG2, CCN1, CASS4, HABP4, ICAM1, ATM, SRSF6, STAT5B,
CCN2, LILRB3, HLA-DPA1, IL19, AKAP5, GH1, KLHL22, SAP30, DNAJA4, ELSPBP1, CXCR4, RPL7, HEG1, KCND3, FSCN3, ATP6V0A1, FOXD3, CLEC4A, MED25, LOX, CXCL8, SSTR4, TLK1, HNMT, CLCN4,
CD24, PSG9, HHAT, RAB3D, DCN, FCAR, HOXC11, RASAL1, DCHS2, CEACAM3, PMP2, LINC00115, CNR2, MMP16, TEX14, FGFR4, ENPEP, COL14A1, HROB, SKP2, LGR5, ARHGEF10, PGCKA1, PDZK1

Decreased expression (99):
AAAS, ABHD4, ADCY6, ALPK1, APOBEC3C, ARHGEF16, ASAP1-IT1, ASPSCR1, BTBD8, C3, CCNT1, CDT1, CHD8, CLCN5, CLEC16A, CNGA1, CNNM4, CPEB1, CTDP1, DEPTOR, DNMT3B, DRC4, DTX2, EFNA3, ERAP2,
FAM169A, FBXO2, FKBP10, FLCN, GALT, GMEB1, GUSBP3, H1-0, HDAC11, HINFP, INF2, IQSEC2, KIAA0319L, KIAA0753, KIFC1, KLHL28, KLHL36, LIPG, LMNB1, LOC100286895, LYPD3, LZTR1, MATCAP2, MCM3AP-AS1, MFSD6,
MGC12488, MIS18BP1, MNX1, MRM1, MX1, NAA15, NCS1, NPM3, NR1D2, OPA3, PARM1, PARP3, PDE12, PEX26, PLA1A, PLCD1, PLCG2, PLEKHO1, POLM, POMT2, PRR7, PSMD3, PTGFR, RALGDS, SKI,
SLC39A7, SLC44A1, SOX12, SPIN1, STAG3L4, STK16, STON1, TAF15, TANC2, TAOK1, TEDC2, TENM1, TINAGL1, TRIM25, TUBA3C, TUBG2, USP5, VASP, XYLT2, YY2, ZBTB38, ZNF197, ZNF205, ZNF324

Gene list: methapyrilene-6644
